Gene list: PLCB2
Species: Homo sapiens
Database: Harmonizome dataset CM4AI KOLF21J CRISPRi Gene Perturbation Atlas
Description: phospholipase C, beta 2.  (NCBI Entrez Gene Database, 5330)
Set type: gene perturbation
Association: gene-gene perturbation associations by differential expression of gene A following perturbation of gene B
Measurement: gene expression by RNA-seq

Increased expression (233):
LTF, ZNF257, RUNX3, RPH3A, ITIH4, SIM2, PTP4A1, ATOH1, OLAH, FOXJ1, LRRIQ4, TSGA10IP, TNFRSF18, CD69, KHDC3L, RGPD3, CD164L2, GNAT1, PIWIL1, PVALB, HRG, TUBAL3, SOAT2, PABPC1L2B, PSMA8,
ADPRH, TEX38, LHB, CRX, DNAH8, CDCP2, GSC, FOXG1, ASCL1, CACNG3, CCR8, RDH16, ANXA2R, F7, SFTPB, NCAN, DGAT2L6, MILR1, AKR1C2, PRB1, PTX3, HEATR9, SLC46A3, SLC26A1, TBX20,
USP26, ACR, SLC5A1, UCN, TAS2R3, CSRP3, HNF4A, PGBDF, RS1, AZGP1, NRROS, UBE2U, BIRC3, OTUD6A, C11orf86, MID2, DIRAS3, ASPA, TEX101, ARL5C, PTPRQ, PAX8, PDE7B, FFAR4, GGT5,
LOC124906892, SH2D6, NTRK1, CBLIF, UTS2B, SLC4A1, SEPTIN12, SPMIP3, ZC3H12D, PIP, DMRT3, DMRT2, SAMD5, DNAAF6, IL40, DNTT, IL19, RTL9, TAFA3, P2RX2, EMILIN1, PATE4, NTN5, SYNGR4, WASH8P,
CIMIP2B, PLA2G5, DRC1, SYT5, TEX29, ZNF831, SPMAP2L, OR52N2, HPGDS, OTP, CTRB1, PSG1, PRR20G, CSDC2, SPEGNB, PHGR1, SERPINB3, SPMIP11, MZB1, PCDHGA3, PATE2, NOG, MR1, NIM1K, OTOS,
TMIGD1, HS3ST6, SPAG11A, APOBEC3H, OR13A1, SHOX, TBC1D26, COL3A1, IQCF1, AOC3, FUT3, OR5AU1, PXT1, NLRC3, GNGT2, CPA5, ITGB3, TBC1D10C, EMP1, TMEM271, TTC9B, C2CD4A, PCDHGA7, GLOD5, THTPA,
MAMDC4, FMO3, COX6A2, LTC4S, NLRP2, SDHAF4, GLI4, INHBA, SCN4A, LHFPL1, OXT, SPARCL1, RACK1, AKR1A1, MRPL11, SRP68, RASSF10, WNT4, HORMAD2, SV2B, SUSD6, GGCT, GMPR2, ERCC6, ALS2CL,
SLC6A8, ZNF527, VTI1B, H2AC11, PAPOLG, SPIDR, SLC15A2, ZNF121, GUCD1, SERPINB8, LPAR5, RAB39B, PDGFD, MRPL32, RARRES2, FAHD1, BTG3, HECTD1, AKT1S1, RIPPLY3, SNRPD2, ZNF165, CLCC1, NUMA1, FEM1A,
CDK12, SPRY1, NENF, FAM3C, IL17RB, IQSEC1, TULP4, BDH2, PIDD1, CRABP2, CIDEB, MYO5B, AGK, PRMT5, FGD1, DCAKD, SH3GL2, DOK1, ODF2, SNU13, CAMK2G, EIPR1, GORASP2, RPS18, SETX,
TMEM233, LRRC8A, ATP6V0A2, NEB, CTCF, ITPKB, EMC8, DDIT4

Decreased expression (125):
PCDHB13, ZNF446, RNF166, FBXO43, SOST, PTGS1, CYP4Z1, SNX31, HGD, MAPK8IP2, MYOT, SLC6A12, CPLX1, KIF12, ABHD15, SAMD15, AQP4, PCDHGA11, TIGD3, HAO2, ADGRE3, NAPSA, SOX21, PDGFRA, PPP1R27,
FCER1G, PCDHAC2, RPS21-DT, PLCXD3, ATP10B, H4C12, RASA4, GABRA2, CCDC88B, ASB6, VAMP5, TMEM200B, NPIPB6, DNAJA1, MFSD2A, ZNF641, SIRT4, SERPINB1, TRIM5, CHMP1A, TRAFD1, PGK1, VTA1, SCFD1, CNR1,
ZNF589, ZMYM1, CBFB, HMGA2, OTOA, HTR1E, WDR72, TCL1A, IQUB, MAP1A, LIF, CBFA2T3, PIWIL4, MAP1B, TMSB15C, SRRM1, NECAB1, CCDC88C, FBXO3, CERS4, NBPF10, RHCE, GPR34, FAM3B, NBPF20,
CHEK2, SLC6A16, PPP1R12C, BCOR, FHL2, H4C13, SCART1, PNN, E2F5, BRIP1, AHNAK, MRPL23, ARRDC4, PDE6G, NEK2, GLOD4, HIRIP3, INTS2, PHYHIPL, ALDH4A1, ZDHHC3, IKBKG, ABCD3, HMG20B, CHKA,
BCL10, ZNF625, KDM4A, DPPA4, MRM3, WDR82, SLC14A1, CINP, FMR1, FUOM, ZNF28, CCDC90B, ARMCX1, GPR160, CCDC122, ECI2, PPP1R42, ZBTB20, ARAP1, MPP2, FMN2, HIKESHI, DONSON, ZSCAN16, LANCL1
